Organism: Homo sapiens
Source: CM4AI KOLF21J CRISPRi Gene Perturbation Atlas, Harmonizome

Up-regulated genes (260):
ABCA2, ABCB9, ABCG5, ACADS, ADAMTS5, ADORA1, AGT, AHCYL2, AHRR, ALKBH6, ANKRD63, APAF1, APLF, ARGFX, ARHGAP39, ARL11, ARL14EP, ATG16L2, ATRNL1, B3GNT9, BAG5, BAIAP3, BDKRB1, BEND5, BMX,
BST1, BTBD6, C16orf54, C16orf86, C1orf226, C1R, C20orf96, C5AR1, CA7, CACHD1, CACNG2, CAMK2A, CATSPERQ, CCBE1, CCDC110, CCDC38, CCDC81, CCNP, CD160, CD226, CDC50B, CDH10, CDK5RAP1, CFAP54, CHPF2,
CHRNA9, CILP2, CLK4, CLVS1, CNTNAP5, COL8A2, CRLF2, CRYGS, CXCL17, CYP2B6, DAO, DCDC1, DDX47, DEUP1, DNAH10, DNAI1, DNAI3, DNAJC11, DNMT3L, DUSP8, ECE2, EDAR, EFHD1, EFNA3, ELOVL7,
ERN2, EXOC3L2, EZH1, FBP2, FNDC5, FOXD1, FOXO6, GARIN1B, GCKR, GDPD4, GH2, GIP, GLOD4, GNMT, GOLGA8H, GON4L, GP5, GPLD1, GPN1, GPRC5D, GRIN2A, H2AC21, H2BC21, H3-3B, H4C16,
HAAO, HAPLN4, HGF, HNRNPA1L2, HPCA, HYAL1, IGFLR1, IKZF3, IL13RA1, IL15RA, KCNH4, KCNIP3, KCNK7, KCNS3, KDM4D, KIAA0319, KLHL17, KLK8, KRT222, LAT, LMNA, LRP2, LSS, LTF, MAEL,
METTL6, MEX3B, MGAT5B, MLKL, MRAP, MTX1, MYBPC2, MYBPHL, MYO15A, NAGPA, NAGS, NALCN, NAXD, NCSTN, NDUFA3, NECAB2, NEFL, NLRP14, NMNAT1, NPIPA5, NPIPB12, NPR3, NPY5R, NR4A1, NTN5,
NUDT4B, NXPE1, OAZ3, OOSP1, OR14A2, OR52A5, OR52P1, OR56A1, OSCP1, OVOL3, PAMR1, PAOX, PAQR6, PARN, PCDHA1, PCDHGA8, PHOX2A, PHYHIP, PIWIL2, PLEKHA2, POU2F3, PPP2CB, PRIMA1, PROM2, PRRT1,
PTCD1, PYY, RAB39B, RASA4B, RASGRP3, RELT, RENBP, RFPL2, RHEX, RHOV, RIPK4, RNF157, RPH3AL, RSPH1, S100A2, SAXO4, SCRT1, SERPINE3, SERPINF2, SLC12A5, SLC16A14, SLC1A2, SLC22A4, SLC22A5, SLC26A11,
SLC30A3, SLC45A1, SLC4A10, SLC4A5, SLC51B, SLC5A4, SLC5A5, SLC66A3, SLCO1B1, SMAD9, SNAI3, SNTN, SNX24, SNX31, SOX30, SPAG17, SPDEF, SPDYE17, SRCIN1, SULT1C4, SUSD5, SVEP1, TECPR1, TENT5C, TMCO1,
TMEM238, TMEM74B, TMEM82, TMPRSS5, TMSB15B, TNFRSF25, TNFSF4, TNR, TNS1, TP53TG5, TRAF1, TRPC6, TSGA13, TTC9B, UMPS, UPF1, USP6, VMAC, VPS13B, VXN, WDR90, ZC3H11C, ZHX2, ZMAT5, ZNF227,
ZNF318, ZNF343, ZNF365, ZNF383, ZNF497, ZNF540, ZNF57, ZNF572, ZSWIM1, ZSWIM4

Silenced gene: IK
